Capmatinib_NCI-H1792
Homo sapiens, Harmonizome dataset Tahoe Therapeutics Tahoe 100M Perturbation Atlas

Capmatinib perturbation in NCI-H1792 cell line (Tahoe Therapeutics)

Set type: drug perturbation
Association: gene-drug perturbation associations by differential expression of gene following drug perturbation
Measurement: gene expression by RNA-seq

Increased expression (100):
- IFI44L (interferon induced protein 44 like)
- PARP14 (poly(ADP-ribose) polymerase family member 14)
- EIF2AK2 (eukaryotic translation initiation factor 2 alpha kinase 2)
- PLOD2 (procollagen-lysine,2-oxoglutarate 5-dioxygenase 2)
- ANGPTL4 (angiopoietin like 4)
- MAGI2 (membrane associated guanylate kinase, WW and PDZ domain containing 2)
- ABTB2 (ankyrin repeat and BTB domain containing 2)
- LDHA (lactate dehydrogenase A)
- INTS6 (integrator complex subunit 6)
- NDRG1 (N-myc downstream regulated 1)
- CA12 (carbonic anhydrase 12)
- NAV2 (neuron navigator 2)
- EXT1 (exostosin glycosyltransferase 1)
- KCNMA1 (potassium calcium-activated channel subfamily M alpha 1)
- B2M (beta-2-microglobulin)
- ADAMTS14 (ADAM metallopeptidase with thrombospondin type 1 motif 14)
- ALCAM (activated leukocyte cell adhesion molecule)
- SP100 (SP100 nuclear body protein)
- MX1 (MX dynamin like GTPase 1)
- RNF213 (ring finger protein 213)
- BIRC3 (baculoviral IAP repeat containing 3)
- GBE1 (1,4-alpha-glucan branching enzyme 1)
- RPS12 (ribosomal protein S12)
- IFI6 (interferon alpha inducible protein 6)
- YWHAG (tyrosine 3-monooxygenase/tryptophan 5-monooxygenase activation protein gamma)
- PRELID2 (PRELI domain containing 2)
- APP (amyloid beta precursor protein)
- CCSER1 (coiled-coil serine rich protein 1)
- NAP1L1 (nucleosome assembly protein 1 like 1)
- IFIH1 (interferon induced with helicase C domain 1)
- PTPRB (protein tyrosine phosphatase receptor type B)
- RPL37 (ribosomal protein L37)
- SQSTM1 (sequestosome 1)
- PCDH7 (protocadherin 7)
- MX2 (MX dynamin like GTPase 2)
- EDIL3 (EGF like and discoidin domains 3)
- RACK1 (receptor for activated C kinase 1)
- WWOX (WW domain containing oxidoreductase)
- RPS4X (ribosomal protein S4 X-linked)
- RPS8 (ribosomal protein S8)
- MYC (MYC proto-oncogene, bHLH transcription factor)
- OAS3 (2'-5'-oligoadenylate synthetase 3)
- ENO1 (enolase 1)
- STAT1 (signal transducer and activator of transcription 1)
- GNGT1 (G protein subunit gamma transducin 1)
- PMEPA1 (prostate transmembrane protein, androgen induced 1)
- ZC3HAV1 (zinc finger CCCH-type containing, antiviral 1)
- HSP90AA1 (heat shock protein 90 alpha family class A member 1)
- SEMA4B (semaphorin 4B)
- SFTPA2 (surfactant protein A2)
- RPS17 (ribosomal protein S17)
- SAMD9 (sterile alpha motif domain containing 9)
- TPST1 (tyrosylprotein sulfotransferase 1)
- TRIM25 (tripartite motif containing 25)
- SLIT2 (slit guidance ligand 2)
- RPL23 (ribosomal protein L23)
- RPL31 (ribosomal protein L31)
- HELZ2 (helicase with zinc finger 2)
- IRF1 (interferon regulatory factor 1)
- IFIT3 (interferon induced protein with tetratricopeptide repeats 3)
- STAT3 (signal transducer and activator of transcription 3)
- IFIT1 (interferon induced protein with tetratricopeptide repeats 1)
- MXI1 (MAX interactor 1, dimerization protein)
- PARP9 (poly(ADP-ribose) polymerase family member 9)
- GPBP1 (GC-rich promoter binding protein 1)
- RPS3 (ribosomal protein S3)
- LOXL2 (lysyl oxidase like 2)
- NFE2L1 (NFE2 like bZIP transcription factor 1)
- IFI44 (interferon induced protein 44)
- AUTS2 (activator of transcription and developmental regulator AUTS2)
- PNPT1 (polyribonucleotide nucleotidyltransferase 1)
- NEBL (nebulette)
- ASPH (aspartate beta-hydroxylase)
- SLC12A2 (solute carrier family 12 member 2)
- NEGR1 (neuronal growth regulator 1)
- DST (dystonin)
- OAS2 (2'-5'-oligoadenylate synthetase 2)
- LGALS12 (galectin 12)
- TMED3 (transmembrane p24 trafficking protein 3)
- NIBAN1 (niban apoptosis regulator 1)
- HSPA8 (heat shock protein family A (Hsp70) member 8)
- ADAR (adenosine deaminase RNA specific)
- SLFN5 (schlafen family member 5)
- IFITM1 (interferon induced transmembrane protein 1)
- CRIM1 (cysteine rich transmembrane BMP regulator 1)
- BHLHE41 (basic helix-loop-helix family member e41)
- GPHN (gephyrin)
- HLA-E (major histocompatibility complex, class I, E)
- GPR176 (G protein-coupled receptor 176)
- SOX9 (SRY-box transcription factor 9)
- ARFGEF3 (ARFGEF family member 3)
- PALLD (palladin, cytoskeletal associated protein)
- CADPS2 (calcium dependent secretion activator 2)
- ZNF638 (zinc finger protein 638)
- BAZ1A (bromodomain adjacent to zinc finger domain 1A)
- RPL5 (ribosomal protein L5)
- GYS1 (glycogen synthase 1)
- SOS1 (SOS Ras/Rac guanine nucleotide exchange factor 1)
- RPL37A (ribosomal protein L37a)
- SEPTIN9 (septin 9)

Decreased expression (100):
- NAMPT (nicotinamide phosphoribosyltransferase)
- CD55 (CD55 molecule (Cromer blood group))
- CD44 (CD44 molecule (IN blood group))
- FNDC3B (fibronectin type III domain containing 3B)
- PDE4D (phosphodiesterase 4D)
- CXCL8 (C-X-C motif chemokine ligand 8)
- PTPN12 (protein tyrosine phosphatase non-receptor type 12)
- SRGAP1 (SLIT-ROBO Rho GTPase activating protein 1)
- GRB10 (growth factor receptor bound protein 10)
- OSMR (oncostatin M receptor)
- RICTOR (RPTOR independent companion of MTOR complex 2)
- RBM39 (RNA binding motif protein 39)
- HMGA2 (high mobility group AT-hook 2)
- GOLGA4 (golgin A4)
- CDH13 (cadherin 13)
- EFNA5 (ephrin A5)
- AKAP13 (A-kinase anchoring protein 13)
- PSD3 (pleckstrin and Sec7 domain containing 3)
- STC1 (stanniocalcin 1)
- TMSB10 (thymosin beta 10)
- NPC1 (NPC intracellular cholesterol transporter 1)
- SERPINE1 (serpin family E member 1)
- PHLDA1 (pleckstrin homology like domain family A member 1)
- P4HB (prolyl 4-hydroxylase subunit beta)
- APBB2 (amyloid beta precursor protein binding family B member 2)
- KDM2A (lysine demethylase 2A)
- VMP1 (vacuole membrane protein 1)
- SDK1 (sidekick cell adhesion molecule 1)
- ABCA1 (ATP binding cassette subfamily A member 1)
- DPYD (dihydropyrimidine dehydrogenase)
- SETD5 (SET domain containing 5)
- SPRED2 (sprouty related EVH1 domain containing 2)
- FTH1 (ferritin heavy chain 1)
- MAP4K4 (mitogen-activated protein kinase kinase kinase kinase 4)
- TFPI2 (tissue factor pathway inhibitor 2)
- LOX (lysyl oxidase)
- ATP13A3 (ATPase 13A3)
- JMJD1C (jumonji domain containing 1C)
- ZMYND8 (zinc finger MYND-type containing 8)
- EGR1 (early growth response 1)
- USP34 (ubiquitin specific peptidase 34)
- PTGS2 (prostaglandin-endoperoxide synthase 2)
- ZEB2 (zinc finger E-box binding homeobox 2)
- GPRC5A (G protein-coupled receptor class C group 5 member A)
- ANXA2 (annexin A2)
- AKAP12 (A-kinase anchoring protein 12)
- CNOT2 (CCR4-NOT transcription complex subunit 2)
- KMT2C (lysine methyltransferase 2C)
- RB1CC1 (RB1 inducible coiled-coil 1)
- ETV6 (ETS variant transcription factor 6)
- LMAN1 (lectin, mannose binding 1)
- PID1 (phosphotyrosine interaction domain containing 1)
- DNER (delta/notch like EGF repeat containing)
- MSRB3 (methionine sulfoxide reductase B3)
- SPAG9 (sperm associated antigen 9)
- UBA6 (ubiquitin like modifier activating enzyme 6)
- RBPJ (recombination signal binding protein for immunoglobulin kappa J region)
- OGA (O-GlcNAcase)
- PITPNC1 (phosphatidylinositol transfer protein cytoplasmic 1)
- RAP1B (RAP1B, member of RAS oncogene family)
- RAB27B (RAB27B, member RAS oncogene family)
- SEMA3A (semaphorin 3A)
- ANTXR2 (ANTXR cell adhesion molecule 2)
- RBMS3 (RNA binding motif single stranded interacting protein 3)
- CSGALNACT1 (chondroitin sulfate N-acetylgalactosaminyltransferase 1)
- SRP54 (signal recognition particle 54)
- IQGAP1 (IQ motif containing GTPase activating protein 1)
- ZBTB20 (zinc finger and BTB domain containing 20)
- ITGB1 (integrin subunit beta 1)
- TBC1D8 (TBC1 domain family member 8)
- RABGEF1 (RAB guanine nucleotide exchange factor 1)
- SBF2 (SET binding factor 2)
- MRPS6 (mitochondrial ribosomal protein S6)
- NEDD4L (NEDD4 like E3 ubiquitin protein ligase)
- UBR5 (ubiquitin protein ligase E3 component n-recognin 5)
- RERE (arginine-glutamic acid dipeptide repeats)
- COPA (coat protein complex I subunit alpha)
- MON2 (MON2 regulator of endosome-to-Golgi trafficking)
- PARD3 (par-3 family cell polarity regulator)
- KLF7 (KLF transcription factor 7)
- RAB1A (RAB1A, member RAS oncogene family)
- CLMP (CXADR like cell adhesion molecule)
- PCNX1 (pecanex 1)
- SLC5A3 (solute carrier family 5 member 3)
- CD109 (CD109 molecule)
- ITCH (itchy E3 ubiquitin protein ligase)
- BIRC6 (baculoviral IAP repeat containing 6)
- FBXL13 (F-box and leucine rich repeat protein 13)
- MTSS1 (MTSS I-BAR domain containing 1)
- EXOC4 (exocyst complex component 4)
- ZFAND3 (zinc finger AN1-type containing 3)
- ZCCHC7 (zinc finger CCHC-type containing 7)
- FUT8 (fucosyltransferase 8)
- RASSF8 (Ras association domain family member 8)
- VRK2 (VRK serine/threonine kinase 2)
- PDIA3 (protein disulfide isomerase family A member 3)
- LUZP1 (leucine zipper protein 1)
- CDCP1 (CUB domain containing protein 1)
- SOS2 (SOS Ras/Rho guanine nucleotide exchange factor 2)
- GAPDH (glyceraldehyde-3-phosphate dehydrogenase)
